Organism: Homo sapiens
Source: Harmonizome dataset Carcinogenome Chemical Perturbation Carcinogenicity Signatures
Set type: small molecule perturbation
Association: gene-small molecule perturbation associations by differential expression of gene following small molecule perturbation
Measurement: gene expression by L1000 assay

Increased expression (9):
- PPARG (peroxisome proliferator activated receptor gamma)
- PRKCQ (protein kinase C theta)
- AMDHD2 (amidohydrolase domain containing 2)
- CASP10 (caspase 10)
- SNAP25 (synaptosome associated protein 25)
- FUT8 (fucosyltransferase 8)
- EXOSC4 (exosome component 4)
- HS3ST2 (heparan sulfate-glucosamine 3-sulfotransferase 2)
- AK6 (adenylate kinase 6)

Decreased expression (10):
DERA, CDC20, SLC35F2, AKR7A2, VIM, S100A8, EZH2, TTC17, IGFBP7, ELOVL1

Gene list: CRCGN015_MCF10A_48H:H18
2-(chloromethyl)pyridine.hcl 11.05 um perturbation at 48 h in MCF10A (Carcinogenome)
